LJP008 A375 24H-CX-5461-10
Homo sapiens, Enrichr library LINCS L1000 Chem Pert

Set type: genes differentially expressed after treatment with a drug or compound
Resource: https://clue.io/

Up-regulated or higher (82):
- ABCA1 (ATP binding cassette subfamily A member 1)
- ACKR3 (atypical chemokine receptor 3)
- ADIRF (adipogenesis regulatory factor)
- AHNAK2 (AHNAK nucleoprotein 2)
- AOC1 (amine oxidase copper containing 1)
- APBB2 (amyloid beta precursor protein binding family B member 2)
- ATF3 (activating transcription factor 3)
- ATIC (5-aminoimidazole-4-carboxamide ribonucleotide formyltransferase/IMP cyclohydrolase)
- ATP6V1D (ATPase H+ transporting V1 subunit D)
- BASP1 (brain abundant membrane attached signal protein 1)
- BAX (BCL2 associated X, apoptosis regulator)
- BEX4 (brain expressed X-linked 4)
- BIK (BCL2 interacting killer)
- BTG2 (BTG anti-proliferation factor 2)
- CCND2 (cyclin D2)
- CCNG2 (cyclin G2)
- CDKN1A (cyclin dependent kinase inhibitor 1A)
- CDKN1C (cyclin dependent kinase inhibitor 1C)
- CEACAM5 (CEA cell adhesion molecule 5)
- CEACAM6 (CEA cell adhesion molecule 6)
- CES2 (carboxylesterase 2)
- CORO1A (coronin 1A)
- CXCL13 (C-X-C motif chemokine ligand 13)
- CYFIP2 (cytoplasmic FMR1 interacting protein 2)
- DDB2 (damage specific DNA binding protein 2)
- DGKA (diacylglycerol kinase alpha)
- DKK3 (dickkopf Wnt signaling pathway inhibitor 3)
- DNAJB2 (DnaJ heat shock protein family (Hsp40) member B2)
- DUSP10 (dual specificity phosphatase 10)
- EGR1 (early growth response 1)
- EIF5A (eukaryotic translation initiation factor 5A)
- F3 (coagulation factor III, tissue factor)
- FDXR (ferredoxin reductase)
- FILIP1L (filamin A interacting protein 1 like)
- FOSB (FosB proto-oncogene, AP-1 transcription factor subunit)
- G0S2 (G0/G1 switch 2)
- GADD45A (growth arrest and DNA damage inducible alpha)
- GAS6 (growth arrest specific 6)
- GDF15 (growth differentiation factor 15)
- GPRC5A (G protein-coupled receptor class C group 5 member A)
- GREM1 (gremlin 1, DAN family BMP antagonist)
- GSN (gelsolin)
- GSTT1 (glutathione S-transferase theta 1)
- H2AC6 (H2A clustered histone 6)
- IDS (iduronate 2-sulfatase)
- IGF1R (insulin like growth factor 1 receptor)
- IGFBP3 (insulin like growth factor binding protein 3)
- ISOC1 (isochorismatase domain containing 1)
- LGALS1 (galectin 1)
- LGALS3 (galectin 3)
- LHFPL6 (LHFPL tetraspan subfamily member 6)
- LIMK2 (LIM domain kinase 2)
- LMO3 (LIM domain only 3)
- LOC100272216
- MDM2 (MDM2 proto-oncogene)
- MEIS1 (Meis homeobox 1)
- NEAT1 (nuclear paraspeckle assembly transcript 1)
- NIPSNAP1 (nipsnap homolog 1)
- NPDC1 (neural proliferation, differentiation and control 1)
- NUDT9 (nudix hydrolase 9)
- PERP (p53 apoptosis effector related to PMP22)
- PMEPA1 (prostate transmembrane protein, androgen induced 1)
- PTGS1 (prostaglandin-endoperoxide synthase 1)
- RGS5 (regulator of G protein signaling 5)
- RHOV (ras homolog family member V)
- RPS27L (ribosomal protein S27 like)
- RRAD (RRAD, Ras related glycolysis inhibitor and calcium channel regulator)
- S100A4 (S100 calcium binding protein A4)
- SCG5 (secretogranin V)
- SESN1 (sestrin 1)
- SH3BP4 (SH3 domain binding protein 4)
- TAP1 (transporter 1, ATP binding cassette subfamily B member)
- TBX3 (T-box transcription factor 3)
- TMEM47 (transmembrane protein 47)
- TNFRSF10B (TNF receptor superfamily member 10b)
- TOX3 (TOX high mobility group box family member 3)
- TP53I3 (tumor protein p53 inducible protein 3)
- TRIM22 (tripartite motif containing 22)
- TSPAN8 (tetraspanin 8)
- VWA5A (von Willebrand factor A domain containing 5A)
- WDTC1 (WD and tetratricopeptide repeats 1)
- ZMAT3 (zinc finger matrin-type 3)

Down-regulated or lower (71):
- ADAM9 (ADAM metallopeptidase domain 9)
- BIRC5 (baculoviral IAP repeat containing 5)
- CBX3 (chromobox 3)
- CCNA2 (cyclin A2)
- CCNF (cyclin F)
- CDC20 (cell division cycle 20)
- CDCA4 (cell division cycle associated 4)
- CHI3L1 (chitinase 3 like 1)
- CHPT1 (choline phosphotransferase 1)
- CIAO3 (cytosolic iron-sulfur assembly component 3)
- COL6A2 (collagen type VI alpha 2 chain)
- CXCL5 (C-X-C motif chemokine ligand 5)
- CYP1B1 (cytochrome P450 family 1 subfamily B member 1)
- DBF4 (DBF4-CDC7 kinase regulatory subunit)
- DCP2 (decapping mRNA 2)
- DKK1 (dickkopf Wnt signaling pathway inhibitor 1)
- DLGAP5 (DLG associated protein 5)
- ENPP2 (ectonucleotide pyrophosphatase/phosphodiesterase 2)
- EZH2 (enhancer of zeste 2 polycomb repressive complex 2 subunit)
- FAM171A1 (family with sequence similarity 171 member A1)
- FOXM1 (forkhead box M1)
- GRWD1 (glutamate rich WD repeat containing 1)
- GTSE1 (G2 and S-phase expressed 1)
- GYPC (glycophorin C (Gerbich blood group))
- HAUS3 (HAUS augmin like complex subunit 3)
- HLA-DQA1 (major histocompatibility complex, class II, DQ alpha 1)
- HLA-DQB1 (major histocompatibility complex, class II, DQ beta 1)
- HLA-DRB1 (major histocompatibility complex, class II, DR beta 1)
- HMGB1 (high mobility group box 1)
- HMGB2 (high mobility group box 2)
- HOXA5 (homeobox A5)
- IFNAR1 (interferon alpha and beta receptor subunit 1)
- IGL (immunoglobulin lambda locus)
- JCHAIN (joining chain of multimeric IgA and IgM)
- KCTD12 (potassium channel tetramerization domain containing 12)
- KDELR2 (KDEL endoplasmic reticulum protein retention receptor 2)
- KIF14 (kinesin family member 14)
- KIF20A (kinesin family member 20A)
- KRAS (KRas proto-oncogene, GTPase)
- LAPTM5 (lysosomal protein transmembrane 5)
- LEPR (leptin receptor)
- LSM14A (LSM14A mRNA processing body assembly factor)
- LTF (lactotransferrin)
- MAGEA3 (MAGE family member A3)
- MAGEA6 (MAGE family member A6)
- MGP (matrix Gla protein)
- MYBL1 (MYB proto-oncogene like 1)
- NR2F2 (nuclear receptor subfamily 2 group F member 2)
- NUP62 (nucleoporin 62)
- PLK1 (polo like kinase 1)
- POLE2 (DNA polymerase epsilon 2, accessory subunit)
- PRC1 (protein regulator of cytokinesis 1)
- PRKAR2B (protein kinase cAMP-dependent type II regulatory subunit beta)
- PROM1 (prominin 1)
- PSIP1 (PC4 and SRSF1 interacting protein 1)
- RFC2 (replication factor C subunit 2)
- S100A8 (S100 calcium binding protein A8)
- S100A9 (S100 calcium binding protein A9)
- SLC75A1 (solute carrier family 75 member 1)
- SMC4 (structural maintenance of chromosomes 4)
- SORBS3 (sorbin and SH3 domain containing 3)
- STMN1 (stathmin 1)
- TACC3 (transforming acidic coiled-coil containing protein 3)
- TM9SF3 (transmembrane 9 superfamily member 3)
- TMEM109 (transmembrane protein 109)
- TNFSF10 (TNF superfamily member 10)
- TOP2A (DNA topoisomerase II alpha)
- UAP1 (UDP-N-acetylglucosamine pyrophosphorylase 1)
- UBE2C (ubiquitin conjugating enzyme E2 C)
- VCAM1 (vascular cell adhesion molecule 1)
- YKT6 (YKT6 vesicular SNARE protein)
